CPC013 A375 6H-s1249-10.0
Homo sapiens, Enrichr library LINCS L1000 Chem Pert

Set type: genes differentially expressed after treatment with a drug or compound
Resource: https://clue.io/

Up-regulated or higher (100):
ABHD2, ACAA2, ACOX1, ADCK2, AFF1, AGER, AKTIP, ALDH9A1, ALDOA, ALMS1, AMDHD2, ANGPT2, ANXA2P2, APAF1, APOE, APOOL, ATP2A3, ATP2B1, BAHCC1, BAX, C14orf93, C6orf120, C6orf47, CA4, CAPN9,
CCL18, CCND2, CDKL3, CEP76, CHCHD7, CLEC1B, CLOCK, COPZ1, CPD, CTSZ, DMRT1, DNMT1, DTX2, EI24, ERAL1, FAM234B, FBXO21, GART, GRK6, GUF1, HDAC6, HUNK, HUS1, IER3IP1, IFNA10,
IGKC, IL16, ITGA2B, ITGA8, ITGB5, KCND3, KCNK5, KCNMA1, KIAA0894, KIF22, LAMC3, LINC03124, LMX1B, MPP3, MTMR1, NPAS1, NPRL3, NR0B1, NR0B2, NR4A2, NR4A3, NRG1, NRXN2, NSUN6, ODR4,
OR10J1, PGGT1B, PKLR, PLXNB2, PRKCI, PTMA, REEP4, RPS6, RRAGA, RREB1, RTN3, SEC63, SYNRG, TBC1D1, TCF12, TG, TLE4, TM4SF1, TMEM106C, TMPRSS3, ULK2, YRDC, ZKSCAN4, ZNF329, ZNF821

Down-regulated or lower (100):
NOSIP, ATP6V1C1, AOC4P, CASP3, DMAC2L, HEMK1, ARHGAP25, IKBKE, GAL, KHDC4, MAPKAPK2, GABRB2, ANO2, CYP3A7, MELK, CCT8L2, FLOT1, JADE2, ANGPTL2, ARF1, ARTN, TFDP1, SLC22A1, PYGL, DNAI2,
DIAPH3, PSMD9, PPP1R17, CAPZB, EPHB1, DEPDC5, CENPM, CTF1, ERG, NUS1P3, CAMK2B, EPOR, GNPDA1, NUP93, COX7C, ASB1, ATXN7L1, DNAJA3, NR1I2, HSD17B11, CCNT2, JMJD6, ADAM23, HDGFL3, CASP6,
NTRK2, DDX3X, OSGIN1, NENF, CALU, IL4R, MAP2K5, EIF4A2, HSPH1, NPEPL1, SCP2, PCM1, ADCY2, AP2S1, ASMTL-AS1, IPO13, MYO10, SFN, GPR50, RAB11FIP2, SGCB, RECK, EGFR, EML3, WASHC5,
AMACR, ZNF586, IGHM, DAP, TP53BP1, PTPRK, ACAA1, ALDH1L1, ALOX12, HROB, STAT5B, ABCB6, FAM149A, CCZ1, ARL3, INAVA, CYP2A7, HCG4, PSMD2, BABAM2, GPC4, CCN2, ADH7, GOSR2, KIF14
